Organism: Homo sapiens
Source: Harmonizome dataset LINCS L1000 CMAP Signatures of Differentially Expressed Genes for Small Molecules
Set type: small molecule perturbation
Association: gene-small molecule associations by differential expression of gene following small molecule perturbation
Measurement: gene expression by L1000 assay

Increased expression (49):
- POLD4 (DNA polymerase delta 4, accessory subunit)
- SLC1A1 (solute carrier family 1 member 1)
- CA12 (carbonic anhydrase 12)
- LIMCH1 (LIM and calponin homology domains 1)
- KRT15 (keratin 15)
- TRDV3 (T cell receptor delta variable 3)
- RFTN1 (raftlin, lipid raft linker 1)
- CDS1 (CDP-diacylglycerol synthase 1)
- SFRP1 (secreted frizzled related protein 1)
- CD24 (CD24 molecule)
- TBC1D9 (TBC1 domain family member 9)
- LYZ (lysozyme)
- ALDH1A1 (aldehyde dehydrogenase 1 family member A1)
- IRF6 (interferon regulatory factor 6)
- NUDT9 (nudix hydrolase 9)
- RAPGEF5 (Rap guanine nucleotide exchange factor 5)
- HBB (hemoglobin subunit beta)
- APBB2 (amyloid beta precursor protein binding family B member 2)
- NMU (neuromedin U)
- IFNAR1 (interferon alpha and beta receptor subunit 1)
- GPR37 (G protein-coupled receptor 37)
- DHRS2 (dehydrogenase/reductase 2)
- CRYBG1 (crystallin beta-gamma domain containing 1)
- SERPINB9 (serpin family B member 9)
- TRD (T cell receptor delta locus)
- ADAM10 (ADAM metallopeptidase domain 10)
- GNAS (GNAS complex locus)
- DCN (decorin)
- CYB5R2 (cytochrome b5 reductase 2)
- PCLO (piccolo presynaptic cytomatrix protein)
- NOX4 (NADPH oxidase 4)
- MMP7 (matrix metallopeptidase 7)
- CRIP1 (cysteine rich protein 1)
- ALCAM (activated leukocyte cell adhesion molecule)
- TSPAN12 (tetraspanin 12)
- TRIM2 (tripartite motif containing 2)
- CPB1 (carboxypeptidase B1)
- SORBS2 (sorbin and SH3 domain containing 2)
- TMEM158 (transmembrane protein 158)
- CXCL10 (C-X-C motif chemokine ligand 10)
- NT5DC2 (5'-nucleotidase domain containing 2)
- FABP7 (fatty acid binding protein 7)
- 1060P11.3
- ZNF185 (zinc finger protein 185 with LIM domain)
- GRB14 (growth factor receptor bound protein 14)
- CDH1 (cadherin 1)
- S100A8 (S100 calcium binding protein A8)
- ALOX5 (arachidonate 5-lipoxygenase)
- TOP2A (DNA topoisomerase II alpha)

Decreased expression (40):
CDKN1B, RPL37A, IFI27, TPM4, TSPAN3, LYPLA1, TOB1, FAM30A, ZFP36L1, CAV1, TIMM22, ASMTL, PIK3R1, IFITM1, TUBB6, FABP5, PLS3, PSPH, OXA1L, CHN1, JMJD6, DDX3Y, GAS1, PXDN, ITM2A,
TNFRSF10B, RPS11, LAPTM4B, RPL27A, MXRA5, ATP6V0E1, TLR4, RPL38, SLC25A14, GPM6B, FN1, TAX1BP3, SELENOP, PDLIM1, SLC35B1

Gene list: BRD-K35716340_-666_HEPG2_6.0_h_12.0_um
